ERAD-L genes in K-562
Homo sapiens, BioGRID ORCS

the authors used an  A1AT(NHK)-GFP tagged reporter to screen for genes whose loss caused an increase in GFP levels, indicating ERAD was disrupted

Cells: K-562 (Chronic Myeloid Leukemia Cell Line)
Setup: Timecourse, 26 Hours
Phenotype: protein/peptide accumulation
Library: Bassik Human CRISPR Knockout Library (CRISPRn, knockout, Cas9)
Format: Pool, phenotype screen
Genes scored: 20510
Analysis: CasTLE
Study: Leto DE (2019), PMID 30581143

Hits (747):
UBE2J1, SYVN1, P4HB, ALG12, EDEM2, OS9, EDEM3, MPDU1, SAMD4B, SMG7, MPI, SEL1L, SMG1, SOD1, DOHH, XRN1, SMG6, UBE2G2, DDX5, PGM3, SMG5, HSPA14, TXNDC11, UPF3B, ALG2,
PTPA, AUP1, DPM1, PPP4C, HEMK2, RFT1, UPF2, ALG1, ALG3, BAP1, INTS3, DPAGT1, DOLK, RP11-894J14.5, GMPPB, ALG9, DHRSX, DHPS, TELO2, XRN2, UPF1, TPI1, NDOR1, TMED2, DNAJC2,
ARMC7, CIAO1, GNB1L, TIPRL, CPSF6, NMNAT1, SBDS, GFPT1, TTI2, KLF16, DIS3, RPP21, PPAN, RTCB, METAP2, TMED10, OGT, BUB3, BRD4, ZPR1, FTSJ3, ACLY, NUDT21, FDX2, LCMT1,
ELAC2, UFSP2, HSCB, SPCS3, MAK16, WDR55, MOCS3, PUM3, IPO11, RPN2, UBA5, NUBP1, MMS19, HERPUD2, STEEP1, PHF5A, NUBP2, UFC1, GTF3C5, WDR83, DHX35, AIRIM, DHDDS, WBP11, DBR1,
POLR3C, IDH3A, COASY, DERL2, DAD1, FAF2, RSL1D1, MAGOH, GCLC, DPH6, XRCC5, PTBP1, POLR1E, DPH1, LSM3, CENATAC, SNUPN, RPF2, PAXIP1, ATP2A2, TARDBP, KM-PA-2, LAS1L, GTPBP4, DPM3,
DPH5, ANKRD49, RPL27, WDR12, MTREX, DNAJC24, GTF3A, DENR, AC093157.1, DR1, PUF60, NUCLEOLIN, TPT1, HDAC3, GTF3C1, INTS11, ZRSR2, RSL24D1, ITPK1, TXNL4B, GRWD1, PRRC2C, PPCDC, UBA52, NAPA,
URB1, AC104534.3, MRE11, METTL16, GTF3C4, ABCE1, TTI1, DDOST, TSEN54, SNRNP35, REXO2, PAPOLA, GNPNAT1, WDR74, THG1L, MRTO4, SND1, CIAO3, EPC2, TBCB, RPL10A, KPNA2, AHCY, PRKCSH, PAK1IP1,
PPIL4, SRPRB, PTPMT1, EXOSC8, RARS1, GEMIN8, GEMIN5, ZCRB1, EXOSC5, SRP54, UAP1, TSEN34, DHODH, DDRGK1, NOL9, CIAO2B, RPN1, ENY2, USO1, C9orf78, DNAAF10, RUVBL2, NELFCD, RFK, NDRG3,
MDN1, SNAPC5, RPL35A, DNLZ, DCPS, PPP6C, KAT8, IPO7, DDX59, AC026407.1, EFL1, DDX55, ALG14, DDX51, NUDC, MTR, HNRNPK, CCT5, SRP9, PAICS, HEATR3, FNTB, MAU2, CTNNBL1, BRIX1,
TAF1A, PTPN1, PELP1, GAPDH, STAG2, RUVBL1, G3BP1, DPH2, DHX9, SETD1A, EXOSC2, WDR18, MOGS, HSD17B10, ZCCHC7, ZCCHC14, SRP14, ZNHIT2, DAZAP1, FARSA, EIF5AL1, PTPN2, MRGBP, PWP1, POLR1C,
ODR4, XAB2, SNRNP70, NELFB, GUK1, YEATS4, TTC27, NOC3L, HIRA, ZMAT2, SNRPA, RBM18, SPEN, DDX6, KDM8, GEMIN6, TMEM258, SLC7A5, RPL18, ISG20L2, GTF3C6, DHX8, EXOSC7, PMVK, MNAT1,
GEMIN4, DNM1L, DCTN6, BRD8, RPP30, RPL11, RAD51D, FXN, CMTR2, RPL13, PES1, NARS1, DCTN5, UFL1, RPL19, NOP2, CDK9, CDIPT, CCNH, RTRAF, ATIC, ALG13, KANSL3, C19orf53, ATP6V1G1,
TARS2, RPLP0, G3BP2, CINP, SRP68, MARS1, ENO1, BCCIP, POLR3K, TAF1B, SRSF10, SNAPC1, PRPF8, ZMAT5, NSA2, ARF1, AQR, PYROXD1, OIP5, NDUFAB1, LSM6, HINFP, CAD, BOD1L1, AARS1,
RPL32, MVK, ALG11, LETM1, CCT8, ACO2, RPL23, RAD9A, PSMF1, NLE1, TOMM20, NIP7, MYBBP1A, TRMT5, EXOSC4, DCP2, CACTIN, URM1, SF1, RPL30, PARG, LRRC59, ISY1-RAB43, EEF1A1, SF3A2,
PRKDC, DPH3, RPL9, HNRNPD, ELP6, TRRAP, TADA2A, RPL18A, NAA38, DDX17, CTPS1, RPL36, RP11-603J24.9, RBM10, GEMIN2, EIF3H, TRNT1, TAF2, NHLRC2, CDK6, WDR7, REEP4, NVL, MCTS1, HNRNPL,
DMAP1, BPTF, ABCB7, SLU7, CDC5L, TTF1, TRIAP1, TOMM22, RP11-295P9.3, RBM25, PPP1R12A, FAM50A, NPIPA5, MTDH, TRIR, SNRNP25, XRCC3, DKC1, CSE1L, AP2B1, TCP1, RPL35, ERCC2, TSLIG1, WDR75,
RPL7A, PPA1, PGK1, NUS1, SPOUT1, CDIN1, ZBTB11, UBTF, POP5, POLR3H, PIH1D1, LTO1, GTF3C3, BCS1L, XRCC6, TAMM41, AFG2A, RRP1, LSM11, ILF3, DDX42, CDC123, URB2, SDHB, EIF6,
CSTF1, ATP6V1F, RPL8, POLR3F, PI4KA, LSG1, KDSR, EEF2, ACTR6, TONSL, EIF5A, TRMT6, TNPO1, AFG2B, RNMT, GNL2, EXOSC6, CNOT3, ZC3H18, SRCAP, RPL7, NMD3, NELFE, FDPS, SRPRA,
GOLT1B, COPA, YJU2B, DUSP12, GABPB1, EIF3J, ZCCHC8, TAF3, PRCC, DPY30, CTD-2545G14.7, YARS2, SNAP29, RPL34, RBBP4, RAD51C, MBD3L3, DPM2, CCT2, UQCR10, TCF3, RPL28, DUSP22, ZNHIT3, ZMYND8,
XPO1, SDHA, NUDCD3, NSMCE1, EIF2B1, VMA22, TIMM10, PRPF31, PRAME, NSMCE3, DDX23, CPSF4, CLNS1A, TOP3A, TEX10, PRRC2A, PFN1, KIN, WDR89, SON, PRPF40A, CCNL2, RBM22, EBNA1BP2, RRS1,
RPL6, GPN2, ELP5, EARS2, DDX49, SZRD1, LSM7, SMNDC1, ALDOA, AHCYL1, PPP2R1A, CHMP7, NOL12, PPIL2, MCM5, LUC7L3, POLE3, NPIPB6, GPHRB, PSMD11, PRPF19, SDHC, TUFM, DGCR6L, EXOSC3,
UBL5, PPP1R10, POLDIP3, HSPE1, CCT6A, PSMC1, YJU2, SRSF3, RBM39, UROD, DDX41, CKS1B, COA5, CTD-2369P2.10, COQ4, CTD-3222D19.2, NUTF2, SMC3, SCAF4, HNRNPU, NAA25, MED6, DDX27, HNRNPH1, SAP30BP,
NOP16, PDCD11, RPL4, AC110615.1, POLR3E, COX7B, ERH, PFAS, NOLC1, ZNF622, PSMD6, NUP50, GNB1, INTS9, SNRNP40, RBM8A, MED25, MTHFD1, ATP2B1, RPP14, PCNA, SNRNP200, LAMTOR2, SF3A1, IPO13,
PPCS, CCDC12, TXNL4A, BTAF1, MAT2A, RP1-309K20.6, CDAN1, RSPH14, SURF6, PFDN5, GPKOW, AAMP, NRF1, SNRPD2, LMO2, NOC2L, KCTD5, BOP1, THOC3, FUBP1, SSU72, ELP3, ATP6V0C, RABGGTB, ICE1,
TAF1C, SRP72, SFSWAP, NIFK, ERCC4, ZFP36L2, ZFC3H1, RP11-345J4.3, RPL3, CTD-2369P2.12, RPF1, HNRNPF, PDCD5, NUDT2, CRNKL1, CBFB, IWS1, ATP6V1C1, IGLV4-69, GNL3, FARS2, RP11-849F2.7, YARS1, ELP1, EPRS1,
CTU1, EIF4ENIF1, VEZT, SHQ1, ATP6V1D, WDR5, SRSF7, RBM48, RMP64, UMPS, UFM1, MAD2L2, DNAJC21, USP39, UQCRFS1, PPP2R2A, ZBTB17, RPS3A, RPL37, RPRD2, SLC25A1, RPL17, CHERP, MYO9B, IARS1,
NELFA, SAE1, PDRG1, RPLP1, PRKRIP1, DCAF1, POLR1G, TIMM22, RPL7L1, NAMPT, ZNHIT1, SMC1A, SLC25A51, SNU13, DDB1, HARS1, TSEN2, FRG1BP, GTF2B, SMC6, HCFC1, NRDE2, RABGGTA, CCT3, GNL3L,
POLR1A, BORA, SYF2, DDX18, CTD-2410N18.5, SCO2, SKIC8, IGLV1-44, IGHV2OR16-5, HCCS, GGPS1, TTC4, NPRL2, DIDO1, UQCRC1, RBM28, MRPL54, TBL3, GPN3, CDK11B, TOE1, PLRG1, MRPL57, IGLV3-10, SUPV3L1,
EIF3I, PGD, CHD8, BRF2, WDR25, SRP19, NFS1, TAL1, RPL36A-HNRNPH2, MRPL4, PHB1, CD2BP2, TCOF1, SRSF2, GTF3C2, COX11, MAPK1, CCDC137, KANSL1, RMI1, PPP4R3A, DYNLRB1, SDHD, RAE1, IGLV3-1,
RAD21, LA16C-431H6.6, H2AX, REXO1L10P, MAPK6, SEPHS2, GEMIN7, UQCRC2, VPS13D, GFUS, EIF2B2, CTU2, POLR2E, DDX21, SMC5, IDI1, PRMT1, IMPDH2, MMACHC, EWSR1, NCAPG2, NAA20
